Organism: Mus musculus
Source: Enrichr library RNAseq Automatic GEO Signatures Mouse
Set type: genes differentially expressed between conditions of a GEO RNA-seq study

Up-regulated or higher (250):
Aaas Abhd4 Acad11 Acox3 Add2 Aen Aga Ak1 Aldh4a1 Ano3 Apaf1 Arap2 Areg Arhgap24 Arhgap27 Arhgef5 Arl8a Asah2 Asb1 Ass1 Atg9b Atosa Atosb Atp6v1a Baiap2
Bax Bcam Bloc1s2 Btbd19 Btg2 C77370 Caprin2 Carhsp1 Ccne1 Ccne2 Ccnf Ccng1 Ccp110 Cd68 Cd81 Cdc34 Cdc42bpg Cdkl2 Cdkn1a Celf5 Cep170b Cercam Chic2 Chuk Clic1
Cnih2 Cobl Cobll1 Commd3 Cox6b2 Cpeb4 Cpped1 Cpt1c Cpz Csn3 Csnk1g1 Ctc1 Cutal Cyp4f16 Cyp4f17 Dcxr Ddias Ddit4l Def6 Dennd2c Dglucy Dhrs11 Dsp Dusp6 Eda2r
Egr1 Ei24 Elf4 Elmod2 Eogt Epha2 Ephx1 Ercc1 Ercc5 Ermard Espn Esrra Etnk2 Etv4 Exoc4 F8a Fam81a Fbxl20 Fbxw9 Fcgbpl1 Fndc10 Foxo3 Fuca1 Rgs16 Ggta1
Gm9949 Gmip Gpr68 Gria3 Gtse1 H2aj Hhex Homer3 Hycc2 Inf2 Inka2 Ino80d Inpp1 Insyn2a Jazf1 Kank3 Kifc1 Kifc5b Klhl26 Larp6 Ldhb Lpin1 Lrrc28 Mab21l3 Magee1
Man1a Man2b1 Map3k20 Map4k2 Mapkapk3 Mapre3 Mdm2 Mgat5 Mgmt Micall1 Mlec Mmp15 Morc4 Mybl1 N4bp1 Nanos1 Natd1 Nfatc2 Nhsl3 Notch3 Npr2 Nrip3 Oga Pak6 Pcgf3
Perp Pgap1 Phf20l1 Phlda3 Pid1 Pidd1 Pierce1 Pip4k2c Plaat3 Plau Plaur Plekha7 Pls1 Plxna1 Pm20d1 Pmaip1 Pmm1 Podn Pros1 Prps2 Prrg4 Psrc1 Ptk2b Ptp4a1 Ptp4a3
Ptpdc1 Ptpn14 Ptpn3 Ptpn4 Qpct Rab15 Rap2b Raver2 Rb1 Rbm38 Rchy1 Rev1 Rgs12 Rgs20 Rhbdf2 Rhod Rhov Rnf169 Robo3 Rprm Rps27l Samd12 Scn1b Scn7a Sec14l5
Serinc3 Sesn2 Sfmbt1 Sgsm2 Siva1 Slc19a2 Slc25a36 Slc2a9 Slc4a11 Slc66a3 Srgap2 Ssh2 St14 Stap2 Sulf2 Susd6 Sytl1 Tacc2 Tbc1d8 Tcn2 Tctn1 Tef Polk Tex15 Tgfa
Tmbim1 Tmc7 Tmem18 Tmem19 Tmem37 Tmem63b Tmtc3 Tnfsf9 Traf4 Trim11 Trim7 Trp53 Trp53inp1 Ttc9 Usp43 Wdr91 Wnt9a Wwp1 Yipf3 Zbtb7b Zfp217 Zfp365 Zfp750 Zhx1 Zmat3

Down-regulated or lower (250):
2310022B05Rik, 4930447C04Rik, Acta2, Actg2, Actn1, Adam12, Adamts5, Adamts1, Adamtsl4, Ahdc1, Akr1b1, Aldh1l2, Anxa6, Ap2a2, Atoh8, Auts2, B3gnt5, Bahcc1, Bcat1, Bccip, Bcl7c, Btf3, Bub1b, C1qtnf3, Carm1, Casp12,
Ccdc102a, Ccdc80, Ccn4, Ccna2, Cct3, Cct5, Cd248, Cdc42ep3, Cdh3, Cebpd, Cks1b, Clns1a, Cnn1, Cnn2, Cnpy4, Col12a1, Col16a1, Col1a1, Col1a2, Col5a1, Col5a2, Ctdsp2, Ctps1, Cxcl12, Cyc1,
Cyp1b1, Ddah2, Ddx49, Dhrs3, Dlc1, Dnajc17, Dse, Edn1, Ednra, Eef2k, Eif2s2, Eif3i, Espl1, Erf, Eya4, Fabp5, Fat4, Fbl, Fbln5, Fbn1, Fcf1, Fez2, Fgd3, Fgfr2, Filip1l,
Fkbp10, Flna, Flnb, Fosl2, Foxs1, Fras1, Fstl1, Fzd2, Fzd7, Galnt17, Galnt18, Gar1, Gas1, Gjb2, Gm10146, Gm15387, Gm21596, Gm9913, Gnas, Gpatch4, Has2, Haus7, Hcfc1r1, Hdac7, Hdgf,
Heatr1, Hmgb1, Hnrnph3, Hspa9, Hspg2, Idh3g, Ier5l, Igf1r, Igfbp7, Igsf10, Il6st, Ilk, Inhba, Inpp5a, Iqgap3, Irx3, Itga11, Itgb5, Kars1, Kctd15, Kif22, Kirrel1, Klf3, Lap3, Larp1,
LHFP, Lmnb2, Lox, Lrig3, Lrp4, Lrrc32, Maoa, Mapk8ip1, Ebf3, Mex3a, Mex3d, Mrps27, Msrb3, Myl12a, Myl6, Myl9, Mylk2, Nfix, Nip7, Noc2l, Myc, Nop14, Npr3, Nr4a1, Nr4a3,
Nrbp2, Nsun2, Ntmt1, Ntn1, Id3, Osmr, P4ha2, Palld, Pappa, Pcdh18, Pcolce, Pdha1, Pdia5, Pes1, Pfkfb3, Phb1, Phpt1, Pimreg, Pkdcc, Pmepa1, Polr1a, Pomt1, Prmt1, Prmt7, Ptch1,
Ptgs2, Pus7, Pwp2, Qtrt1, Qtrt2, Rad23b, Rae1, Rangrf, Rasgrp3, Rassf1, Rbm8a, Rcn1, Rcn3, Rhobtb3, Ripor2, Rnd3, Rnf150, RP23-74O12.8, Rpl8, Rpn2, Rspo3, Ryk, Samd4, Sec61b, Septin11,
Serpine1, Serpinh1, Set, Setbp1, Sh3bp4, Sik1, Sim1, Slc1a4, Slc25a30, Slc38a4, Slc4a4, Slc5a7, Slc6a9, Slit2, Smad6, Smad9, Svep1, Swap70, Tagln, Tbl1x, Tcf7l1, Tcof1, Thumpd1, Tll1, Tmed10,
Tmem26, Tmsb4x, Tnfrsf11b, Tnrc18, Tomm6, Tpm1, Trim47, Trip10, Trmt61a, Ttyh3, Tubb2b, Tubb5, Usp22, Vcl, Vdr, Vegfa, Vgll3, Vps72, Wdr3, Wdr43, Zdhhc8, Zfp521, Zfp862-ps, Zyx

Gene list: E1A Hrasg12V Grown P53 GSE136355 1
Study: GSE136355
